# AC-95-MR73_0.1uM

Organism: Homo sapiens
Source: Harmonizome dataset NIBR DRUG-seq U2OS MoA Box Gene Expression Profiles
Set type: drug perturbation
Association: gene-drug perturbation associations by differential expression of gene following drug perturbation
Measurement: gene expression by RNA-seq

Dose=0.1uM, Cyclizine, Drugs Acting on Histamine Receptors targeting HRH1, SULT1E1 (Novartis, 6726)

Increased expression (11):
- TMEM258 (transmembrane protein 258)
- NDUFB11 (NADH:ubiquinone oxidoreductase subunit B11)
- NDUFA11 (NADH:ubiquinone oxidoreductase subunit A11)
- FAU (FAU ubiquitin like and ribosomal protein S30 fusion)
- LGALS1 (galectin 1)
- PFDN5 (prefoldin subunit 5)
- S100A11 (S100 calcium binding protein A11)
- UBC (ubiquitin C)
- TRMT112 (tRNA methyltransferase activator subunit 11-2)
- RPLP0 (ribosomal protein lateral stalk subunit P0)
- NDUFB9 (NADH:ubiquinone oxidoreductase subunit B9)

Decreased expression (1):
TRIO

Link: https://pubchem.ncbi.nlm.nih.gov/compound/6726
